# CPC002 PC3 24H-capsazepine-10.0

Organism: Homo sapiens
Source: Enrichr library LINCS L1000 Chem Pert
Set type: genes differentially expressed after treatment with a drug or compound
Resource: https://clue.io/

Up-regulated or higher (36):
- AASS (aminoadipate-semialdehyde synthase)
- ADH5 (alcohol dehydrogenase 5 (class III), chi polypeptide)
- APC2 (APC regulator of Wnt signaling pathway 2)
- APOE (apolipoprotein E)
- ARHGEF15 (Rho guanine nucleotide exchange factor 15)
- ARID5B (AT-rich interaction domain 5B)
- ATG9A (autophagy related 9A)
- CEP76 (centrosomal protein 76)
- COL1A1 (collagen type I alpha 1 chain)
- CORO1A (coronin 1A)
- CPD (carboxypeptidase D)
- CREB3L1 (cAMP responsive element binding protein 3 like 1)
- CSNK1A1 (casein kinase 1 alpha 1)
- CYP2R1 (cytochrome P450 family 2 subfamily R member 1)
- DDX18 (DEAD-box helicase 18)
- DTL (denticleless E3 ubiquitin protein ligase adapter)
- DTNB (dystrobrevin beta)
- EMC7 (ER membrane protein complex subunit 7)
- FAM149B1 (family with sequence similarity 149 member B1)
- FLJ42627 (uncharacterized LOC645644)
- GRN (granulin precursor)
- IGFBP1 (insulin like growth factor binding protein 1)
- MTERF3 (mitochondrial transcription termination factor 3)
- NOS3 (nitric oxide synthase 3)
- NOSIP (nitric oxide synthase interacting protein)
- PAX4 (paired box 4)
- PHKB (phosphorylase kinase regulatory subunit beta)
- PLCE1 (phospholipase C epsilon 1)
- PTK2B (protein tyrosine kinase 2 beta)
- RAP1GAP (RAP1 GTPase activating protein)
- SMC1A (structural maintenance of chromosomes 1A)
- SYK (spleen associated tyrosine kinase)
- UMPS (uridine monophosphate synthetase)
- VAV3 (vav guanine nucleotide exchange factor 3)
- VPS26C (VPS26 endosomal protein sorting factor C)
- WASHC3 (WASH complex subunit 3)

Down-regulated or lower (12):
AKAP6, AKR1C1, ANXA2P2, ARHGAP35, ASAP3, ATN1, ATP7A, CAPNS1, CD58, CRB1, EID1, ITCH
